Organism: Homo sapiens
Source: Harmonizome dataset PerturbAtlas Signatures of Differentially Expressed Genes for Gene Perturbations
Set type: gene perturbation
Association: gene-gene perturbation associations by differential expression of gene A following perturbation of gene B
Measurement: gene expression by RNA-seq

Increased expression (21):
OR2I1 MASP1 CCR7 MESD WIPI1 STC1 DPH1 PECAM1 SIX5 COA1 TYMS TBC1D17 CACFD1 RWDD2A FMNL1 ADAMTS4 PUS10 HPS4 ZBTB38 SPIDR MAP3K14

Decreased expression (13):
PCSK7 HAS2 RGMB PLD4 CCDC85B SERPINE1 FMN2 WDR20 PAQR4 PDGFC C11orf68 IQGAP2 GPR39

Gene list: Perturb_4347_OE_LEF1_SRP165165
OE perturbation targeting LEF1 in dermal papilla cells cell (Study accession: SRP165165) (PerturbAtlas)
